# LJP007 HCC515 24H-DCC-2036-1.11

Organism: Homo sapiens
Source: Enrichr library LINCS L1000 Chem Pert
Set type: genes differentially expressed after treatment with a drug or compound
Resource: https://clue.io/

Up-regulated or higher (63):
- FERMT1 (FERM domain containing kindlin 1)
- PLAT (plasminogen activator, tissue type)
- TUBB2A (tubulin beta 2A class IIa)
- SMAD3 (SMAD family member 3)
- SAMD4A (sterile alpha motif domain containing 4A)
- HBB (hemoglobin subunit beta)
- SPATA20 (spermatogenesis associated 20)
- APOD (apolipoprotein D)
- CXCL8 (C-X-C motif chemokine ligand 8)
- LAMB3 (laminin subunit beta 3)
- MAP1B (microtubule associated protein 1B)
- PLEK2 (pleckstrin 2)
- ANK2 (ankyrin 2)
- GLRX (glutaredoxin)
- GATA6 (GATA binding protein 6)
- TFF1 (trefoil factor 1)
- LAMC2 (laminin subunit gamma 2)
- SYNM (synemin)
- SPP1 (secreted phosphoprotein 1)
- KCNMA1 (potassium calcium-activated channel subfamily M alpha 1)
- TBC1D4 (TBC1 domain family member 4)
- TM9SF3 (transmembrane 9 superfamily member 3)
- SF1 (splicing factor 1)
- EFNB2 (ephrin B2)
- ZMYND8 (zinc finger MYND-type containing 8)
- PLAU (plasminogen activator, urokinase)
- DUSP6 (dual specificity phosphatase 6)
- MICAL2 (microtubule associated monooxygenase, calponin and LIM domain containing 2)
- RGS2 (regulator of G protein signaling 2)
- STX1A (syntaxin 1A)
- CCND2 (cyclin D2)
- SERPINB5 (serpin family B member 5)
- KLF4 (KLF transcription factor 4)
- GPR137B (G protein-coupled receptor 137B)
- PRSS2 (serine protease 2)
- BASP1 (brain abundant membrane attached signal protein 1)
- TFF3 (trefoil factor 3)
- ABL1 (ABL proto-oncogene 1, non-receptor tyrosine kinase)
- JAG1 (jagged canonical Notch ligand 1)
- SPRY2 (sprouty RTK signaling antagonist 2)
- JUN (Jun proto-oncogene, AP-1 transcription factor subunit)
- F2RL1 (F2R like trypsin receptor 1)
- TNFRSF10B (TNF receptor superfamily member 10b)
- HBEGF (heparin binding EGF like growth factor)
- CHIC2 (cysteine rich hydrophobic domain 2)
- CTSL (cathepsin L)
- ENC1 (ectodermal-neural cortex 1)
- SLC12A2 (solute carrier family 12 member 2)
- PCBP2 (poly(rC) binding protein 2)
- FOSL1 (FOS like 1, AP-1 transcription factor subunit)
- SOX9 (SRY-box transcription factor 9)
- MACF1 (microtubule actin crosslinking factor 1)
- ARHGEF2 (Rho/Rac guanine nucleotide exchange factor 2)
- CD44 (CD44 molecule (IN blood group))
- IRS1 (insulin receptor substrate 1)
- PALLD (palladin, cytoskeletal associated protein)
- CEACAM5 (CEA cell adhesion molecule 5)
- COTL1 (coactosin like F-actin binding protein 1)
- PRNP (prion protein (Kanno blood group))
- WWTR1 (WW domain containing transcription regulator 1)
- PRSS3 (serine protease 3)
- BZW2 (basic leucine zipper and W2 domains 2)
- MXRA7 (matrix remodeling associated 7)

Down-regulated or lower (94):
- ADD3 (adducin 3)
- ADH1B (alcohol dehydrogenase 1B (class I), beta polypeptide)
- AEBP1 (AE binding protein 1)
- ALB (albumin)
- ANP32A (acidic nuclear phosphoprotein 32 family member A)
- ANP32E (acidic nuclear phosphoprotein 32 family member E)
- APOBEC3B (apolipoprotein B mRNA editing enzyme catalytic subunit 3B)
- APOH (apolipoprotein H)
- AQP3 (aquaporin 3 (Gill blood group))
- ASPM (assembly factor for spindle microtubules)
- BIRC5 (baculoviral IAP repeat containing 5)
- BUB1 (BUB1 mitotic checkpoint serine/threonine kinase)
- CALR (calreticulin)
- CCN3 (cellular communication network factor 3)
- CCNA2 (cyclin A2)
- CCNB2 (cyclin B2)
- CCNF (cyclin F)
- CD24 (CD24 molecule)
- CDC20 (cell division cycle 20)
- CDCA8 (cell division cycle associated 8)
- CDK1 (cyclin dependent kinase 1)
- CDKN3 (cyclin dependent kinase inhibitor 3)
- CENPA (centromere protein A)
- CENPF (centromere protein F)
- CENPU (centromere protein U)
- CEP70 (centrosomal protein 70)
- CPS1 (carbamoyl-phosphate synthase 1)
- DLGAP5 (DLG associated protein 5)
- DPYD (dihydropyrimidine dehydrogenase)
- EPHX1 (epoxide hydrolase 1)
- ERAP2 (endoplasmic reticulum aminopeptidase 2)
- FGA (fibrinogen alpha chain)
- FGB (fibrinogen beta chain)
- FGG (fibrinogen gamma chain)
- FMO3 (flavin containing dimethylaniline monoxygenase 3)
- FOLR1 (folate receptor alpha)
- FOXM1 (forkhead box M1)
- G6PD (glucose-6-phosphate dehydrogenase)
- GADD45B (growth arrest and DNA damage inducible beta)
- GNAS (GNAS complex locus)
- H1-10 (H1.10 linker histone)
- HMG20B (high mobility group 20B)
- HMGB2 (high mobility group box 2)
- HMMR (hyaluronan mediated motility receptor)
- HSPA2 (heat shock protein family A (Hsp70) member 2)
- IGL (immunoglobulin lambda locus)
- IMPA2 (inositol monophosphatase 2)
- KIF11 (kinesin family member 11)
- KIF14 (kinesin family member 14)
- KIF15 (kinesin family member 15)
- KIF18B (kinesin family member 18B)
- KIF20A (kinesin family member 20A)
- KIF4A (kinesin family member 4A)
- KRT15 (keratin 15)
- LMNB1 (lamin B1)
- MAGEA3 (MAGE family member A3)
- MAL (mal, T cell differentiation protein (MAL blood group))
- MEGF9 (multiple EGF like domains 9)
- MELK (maternal embryonic leucine zipper kinase)
- NCAPG2 (non-SMC condensin II complex subunit G2)
- NDC80 (NDC80 kinetochore complex component)
- NEK2 (NIMA related kinase 2)
- NR1H2 (nuclear receptor subfamily 1 group H member 2)
- NREP (neuronal regeneration related protein)
- NUSAP1 (nucleolar and spindle associated protein 1)
- ORM1 (orosomucoid 1)
- PBK (PDZ binding kinase)
- PDGFC (platelet derived growth factor C)
- PLK1 (polo like kinase 1)
- PRAME (PRAME nuclear receptor transcriptional regulator)
- PRC1 (protein regulator of cytokinesis 1)
- PSRC1 (proline and serine rich coiled-coil 1)
- PTTG1 (PTTG1 regulator of sister chromatid separation, securin)
- RAD23B (RAD23 nucleotide excision repair protein B)
- RBBP8 (RB binding protein 8, endonuclease)
- SELENOP (selenoprotein P)
- SERPINA1 (serpin family A member 1)
- SMAD1 (SMAD family member 1)
- SMC4 (structural maintenance of chromosomes 4)
- STMN1 (stathmin 1)
- TACC3 (transforming acidic coiled-coil containing protein 3)
- TACSTD2 (tumor associated calcium signal transducer 2)
- TFAP2A (transcription factor AP-2 alpha)
- TMSB15A (thymosin beta 15A)
- TMT1A (thiol methyltransferase 1A)
- TOP2A (DNA topoisomerase II alpha)
- TPD52L1 (TPD52 like 1)
- TPSB2 (tryptase beta 2)
- TPX2 (TPX2 microtubule nucleation factor)
- TRMT5 (tRNA methyltransferase 5)
- TTK (TTK protein kinase)
- UBE2S (ubiquitin conjugating enzyme E2 S)
- VTCN1 (V-set domain containing T cell activation inhibitor 1)
- YKT6 (YKT6 vesicular SNARE protein)
